Gene list: Oxytetracycline-1500 mg/kg in Water-Rat-Liver-3d
Species: Rattus norvegicus
Database: Enrichr library DrugMatrix
Set type: genes differentially expressed in rat or human cells and tissues after a compound
Resource: https://ntp.niehs.nih.gov/drugmatrix/

Up-regulated or higher (321):
Nedd4l, Anapc2, Ppcs, F10, Pgrmc1, Ldhal1, Asgr2, Mrps5, Dus1l, As3mt, Gstm1, LOC679725, Ubl3, RGD1564906, C9h2orf69, Akr1c14, Glul, Cd63, Abcb11, Pttg1ip, Dcxr, Polr2f, Ammecr1l, Afg3l2, Gsta2,
Acta2, Ebp, Snx5, Sds, Pigr, Rbbp7, Uso1, Gars1, Psme1, Rps20, Fbxw5, Fabp7, Adprs, Rack1, Usp5, Aifm1, Timm13, Ftcd, Acss2, Btf3, Dnpep, Ola1, LOC120101643, Rps10, Cyp51,
RGD1565157, Tfam, Tmed7, Cdc50a, Lamtor1, Cd302, Cdv3l1, Osbpl9, Lhpp, Hypk, Churc1, Gckr, Rnls, Arl6ip5, Spp2, A2m, Uba2, Pacc1, Babam2, Cbs, Cox7b, Pecr, Emc2, Acly, Nudt4,
S100a16, Hmgcs1, Ltap1, Pgk1, Os9, Sc5d, Alcam, Vmp1, Cul3, Plg, Rnf130, Use1, Retreg1, Abat, Pah, HSD3B, Mvd, Shmt2, Prodh2, Rpsa, Ppp1cb, Rps15, Emc3, Rps19, Ephx1,
Cmpk1, Dpyd, Scarb1, Bckdhb, Cpq, Srd5a1, Tram1, Memo1, Chmp5, Acadl, Hao2, Uox, Serpina3n, Pmpca, Fasn, Idi1, Pmvk, Rnaset2, Lypla1, Apoa2, Tmem183a, Rnase4, Atp5f1a, Vkorc1, Depp1,
Polg2, Tceal8, Apoa1, Rpl6, Ywhah, Sigmar1, Mtarc2, Vdac3, Serpina11, Pcbp1, Rps8, Kdm5b, Acsl1, Zfand6, Cltc, Abcc2, Sdhb, Psma2, Me1, Acsl3, Tbca, Atp1b1, Pigu, Rab11a, Kynu,
Wdr12, Acads, Sult1a1, Rab17, Gjb1, Asgr1, Mdh2, Rps3a, Nsdhl, Samm50, Ube2g2, Prelid1, Ndufs6, Dpp4, Nme1, Ahcy, Cops6, Naxd, Pkp2, Khk, Cyp1b1, Lrp11, Snrnp25, Herpud1, Glyatl2,
Spcs3, Osgin1, Pdia5, Tm9sf2, Tgoln2, SULT1C1, LOC302085, Eif4e2, Slc38a2, Acy1, Laptm4b, CES5, Cyp7a1, Psmc2, Esd, Rab5if, Anapc11, Cisd1, Psme4, Ndufa5, Itih3, Bmal1, Slc22a7, Tspan12, Rps6,
Rbis, Txndc15, Sod1, Vtn, Ap2m1, Tsku, Pemt, Csad, Prdx4, Ctsf, Mpc1, Mfsd2a, Chka, Ube2b, Mtus1, Serpina10, Kcna2, Mal2, Upb1, Atp5mc2, Slc10a1, G3bp2, Zfp260, Atp6v1h, Rps17,
Msmo1, Cox5a, Dhtkd1, Apcs, Lmbrd1, Tprg1l, Sub1, Hrh3, Gbe1, Abtb1, Tst, Abhd2, Psmb3, Cops4, Sypl1, Maob, Fetub, Ctsl, Fads2, Ei24, Rpl10a, Avpr1a, Apoa5, Mbl1, Serpini2,
Pgcka1, Asxl1, Nubp1, Dram2, Macroh2a1, Pbld1, Cyp2f4, Selenof, Fabp1, Gstt3, Map2k5, Cyp2c6, Ca3, Qprt, Ppm1b, Pkdcc, Rpl32, Wsb2, Cdkn1a, Arl2bp, Snw1, Rdh11, Rbp1, Tmem97, Mrps7,
Tor1aip1, Apoe, Tubb4b, Tmem11, Cope, Clpx, Tat, Lipc, C18h18orf32, Rbm8a, Wbp1l, Creb1, Il6r, Ppp1r3c, Cmbl, Serpind1, Hnrnpm, Tmed9, Fads1, Rsl1d1, Pitpnb, Rpl10, Aadac, Cfap20, Mgst1,
P4hb, Mtch2, Sult1e1, Adtrp, Erlin1, Slc22a18, Ntmt1, Comt, Serf2, UGT1A6, Mtarc1, Fdft1, Eif5, Acsl4, Mat1a, Tcp1, Cyp2c22, Nek7, Tmem14c, Sumo3, Klkb1

Down-regulated or lower (279):
Ilk, Larp4b, Stat2, Tmed2, Mgat3, Lamtor2, Gsap, Baz1b, Mgat1, Prkd3, Serp1, Serpina3c, Herc4, Echs1, Nrep, Cyp2e1, Psmb7, Cycs, Copa, Ces1c, Pyroxd2, Rpl23, Pon2, Capn15, Nlrp6,
Atp5f1c, RGD1561181, Tfrc, LOC366772, Col18a1, Agt, Rufy3, Rpl39, Lrpprc, Rpl18, Decr1, Hand1, Auh, Fth1, Icam1, Srsf11, Gys2, Selenop, Mmp2, Sert1, Pdia4, Tsc22d1, Arg1, Gda, Slc37a4,
Mrpl18, Atp5pb, Atp5mc3, Erp29, Kmt2b, Prdx1, Amfr, Tmem176a, Gsta3, C1s, Pxmp2, Sdf4, Pdia3, Hsd17b2, Slc25a20, Tmt1a, Nbn, Tmbim6, Rps11, Gne, Mif, Reep6, Bri3, Tmem205, Ccdc43,
Pth2r, C1qbp, Nptxr, Pon1, Acaa2, Ccl6, Gk, Acp2, Cp, Mlycd, Glod5, Slpi, Txn1, Mag, Selenbp1, Sec11a, Dusp2, Slc25a30, Gc, S100b, C9, Cela1, Nlgn2, Ptpn21, Zfp36l1,
Dpys, Ndufb8, Vps51, Trappc6a, Cpt1a, Serping1, Cnot10, Sdf2l1, Atp5mc1, Tmem256, Bsg, Ugp2, Cdh1, Unc5a, Canx, C1qa, Prodh1, Insig2, Ndufb5, Tpsb2, Lamp2, Adh1c, Abhd14b, Hspa8, Ugt2b15,
Nupr1, Cfi, Ugdh, Hikeshi, Pabir1, Ang, Eci3, Ubl4a, Btbd1, Manf, Cpb2, Pck1, Prph, Gamt, Hadhb, Nr1h4, Ppp2r5e, Swi5, Nrbp2, Fcna, Itpa, Nap1l4, Rbm39, Proc, Pccb,
Clu, Bkgd, Txnip, C1qb, Atp5po, Psmd4, Adss2, Phlda3, Papss2, Msrb1, Plpp3, Hmga2, Inmt, Npm1, Lcat, Eif2s2, Med1, Stac3, Nipsnap1, Aldh3a2, Ssna1, Pts, Akr1d1, Cd3d, Micos10,
Atp6v1c1, Popdc2, Hmg20b, Orm1, Hdac1, Nudt7, Ran, Polr2g, Hp, Cyp1a2, Hspe1, Ibsp, Atp5f1d, Pklr, Rreb1, Hadh, Trappc1, Lamp1, Akr7a3, Id3, Fbxo9, Baat, Grpel1, Rarres2, Hrg,
Banf1, Adi1, Inhbe, Aldh6a1, Cyb5a, Tacr1, Ptcd3, Hacl1, Psma1, Helz2, Farsb, Marchf6, Park7, Vegfa, Apoc1, Mrps24, LOC120102456, Ddx6, Ldha, Atp5mf, R3hdm2, Rida, Alb, Bcas2, Ak3,
Kdelr1, Plau, Cd74, Cxxc5, Polr2i, Trap1, Mpst, Nr3c1, Bach1, Nit2, Hal, Lage3, Arap1, Adhfe1, Cyp3a18, Cyp3a23-3a1, Notch2, Srsf5, Cideb, Amacr, Cdo1, Cxcl12, Cdip1, RT1-Da, C3,
Acaa1b, Lrp1, Smad5, Pnp, Yipf1, Oaf, Stt3b, Ca5a, Adora3, Slc40a1, Ppif, Hspa5, G0s2, Gdi2, Hsd17b6, Egln1, Mrps35, Gch1, Thada, Ndel1, Gnpat, Wbp2, Slco2b1, Nfe2l2, Jup,
Fgb, Cyp2a2, Tpt1, Cd14
